# ELK4

Organism: Homo sapiens
Source: Harmonizome dataset LINCS L1000 CMAP CRISPR Knockout Consensus Signatures
Set type: gene perturbation
Association: gene-gene associations by differential expression of gene A following perturbation of gene B
Measurement: gene expression by L1000 assay

ELK4, ETS-domain protein (SRF accessory protein 1). This gene is a member of the Ets family of transcription factors and of the ternary complex factor (TCF) subfamily. Proteins of the TCF subfamily form a ternary complex by binding to the the serum response factor and the serum reponse element in the promoter of the c-fos proto-oncogene. The protein encoded by this gene is phosphorylated by the kinases, MAPK1 and MAPK8. Several transcript variants have been described for this gene. [provided by RefSeq, Jul 2008] (NCBI Entrez Gene Database, 2005)

Increased expression (250):
FABP7, RPS4Y1, S100A7, COQ8A, EIF1AY, S100A8, ASCL1, CXCL12, NFATC3, NEBL, SCGB2A1, MAP7, LCP1, FABP4, NTRK2, SERPINB5, CSTA, PCSK1N, THBS2, CHI3L1, GTPBP8, HOPX, GABRP, SPINK5, PEG3,
TRIP13, DPYSL3, PADI2, KDM5D, RAB25, CXCL14, CRABP1, SDC2, POLR2I, BEX1, HBB, CLTB, FAIM, GUCY2C, FCGBP, CCT5, ALDH5A1, SLC5A6, PDGFRA, ACAT2, PTPRZ1, SLPI, SPRR1B, NDRG2, CALML5,
PDE4B, GAL, GLTP, PON3, IRF6, MFAP5, PLN, IFRD2, S100A9, DDX3Y, CDH1, MYBL2, SPRR1A, PLPBP, MSMO1, PAH, LTF, LY6D, IL17RB, SET, LEFTY1, POLE2, HACD3, TYRP1, U2AF1,
SFRP4, EEF1A2, KRT5, ASPN, KLF6, SCGB1D2, PMP2, PRKD3, FBLN5, SLC39A8, CDK14, KRT23, PCSK1, ID4, BIRC5, COL10A1, TAGLN, AK4, FGFR3, TFCP2L1, GAS1, PODXL, CLIC5, PTPRN2, KLHDC8A,
ESRP1, CXADR, TFF3, SERPINA3, IDH2, LGALS13, ADH1B, ACTA2, KRT6B, MRPL39, WDR7, KRT19, HLA-DQA1, TFDP1, SUMO3, SERPINB4, SNRPB, CBFB, FERMT1, BCL11A, STAT3, BTG3, KCNJ15, FOLR1, EIF4EBP1,
NUDT21, NPM1, DSG3, ANXA1, RRM1, CLDN10, DCN, ILK, KRT6A, NAE1, MT3, CEBPA, SUSD4, CDC42, ABHD10, STEAP3, PRELP, F3, KRT15, HSPD1, SPRR3, PCOLCE2, CPE, PAPSS2, SERBP1,
RUVBL1, LIG1, ASF1B, MT1F, SERPINB3, PITX3, CEACAM6, DAXX, TCN1, SLC16A1, BLNK, CHI3L2, ITIH2, DIRAS3, PEBP1, HEY1, SLC43A3, ANGPT1, MSH2, RGCC, CLCA4, AURKB, NR1D2, MT1H, SRPRB,
MT1HL1, CD59, LTA4H, GAP43, GINS2, OGFOD1, ANK2, DOK5, S100A2, PPP1CB, ALCAM, EIF5, IMPA2, ASH2L, EDN3, DMAC2L, MEN1, PSMC3, KARS1, COX6B1, GALNT6, DLK1, TPM4, FAR2, RBBP4,
BHLHE41, WWC1, SLC19A1, MCM2, TLR5, GATC, BBOX1, CFAP298, CA4, BEX3, PLSCR4, ALDOA, TMEM176A, SLC35A5, SERPINA5, VPS35, MBOAT2, HSD11B2, ATP2C2, OLFM1, RNPS1, MLF1, NFASC, COX4I1, ALDH3A2,
PLEKHJ1, NCAPG2, CEACAM5, EXPH5, PAK3, CLDN8, LINC00623, PPIF, SDC1, LMAN1, USP9Y, POSTN, UMOD, NPTX2, BPI, CCNA2, ID3, TLR4, BARD1, XPO7, SKAP2, DLST, PI3, ABCD3, TMT1A

Decreased expression (250):
XIC, PLAAT3, LSM5, PLK2, TGFBI, NEAT1, TFPI2, CXCL13, NPY, BST2, COL4A5, CLGN, LTBP2, PDGFC, GNA11, LOXL2, VEGFA, RTN2, LEF1, CFB, HSPA1A, PAN2, AKR1C3, CCNG2, PLAAT4,
ARPP19, DST, REG1A, GOLGA8A, SPON2, REG3A, FZD2, MAGEB2, ATF5, RNF167, TGM2, CHAC1, CCNL2, PGGHG, UBR4, TCIM, TNFRSF10B, NIBAN1, NAV3, ALDH1A3, CXCL2, STK26, OGT, KLK2, POLR1D,
RRAGA, P4HTM, PLCB3, SMAD7, CXCL1, IER5, PAEP, STC2, AKAP8L, EFNB2, PICALM, JMJD6, ZZEF1, IFI6, VPS13B, H2AC6, MN1, FOXO4, UTP3, DDX3X, PKD2, NEFH, KDM6A, ITGAV, H1-2,
CXCL10, NOTCH2NLA, CPD, ASNS, PXDC1, OFD1, SIRT3, MET, IDO1, KAZN, PLAT, TSPAN15, MXRA7, LAMB1, CTH, FBN2, KLK3, PILRB, ABCC4, KANK1, RNF6, PLOD2, FKBP11, WWC3, MEIS1,
VCAM1, H2BC12, SMC1A, PLEC, TKTL1, TNFAIP2, C1QB, ANKRD11, ARGLU1, OSBPL10, SERPINB6, TNC, SLC7A8, CHN2, CITED2, MAGEA3, GZMA, DAAM2, SLC2A6, LUC7L3, NBEA, RBPMS, SLC22A1, AKR1C2, RRS1,
ACACA, JAM3, SSX1, SPOCK1, ZSWIM8, GPR88, NBL1, MICAL1, TBL1X, PRDX2, H2BC5, MID1, SMTN, CXCL11, NKX3-1, SACS, CCL20, STC1, KMT5B, BAZ2B, HERC1, TGFB1I1, TAC1, NUDT9, JARID2,
C9, GRSF1, EML3, RIT1, LRP4, PRP4K, FIS1, INPPL1, FUCA1, GANAB, UPF3A, MPPED2, GCLC, PBXIP1, S100A4, PRKCB, CROCCP2, TPM1, TPST2, HNRNPH2, SKIC2, LAMB2, MYRF, CSAD, NUMA1,
PLD3, LAMA5, AKR1C1, REC8, PENK, EVC, MAGEA12, APOBEC3G, CDR2L, TRRAP, ENTPD4, WSB1, FOLH1B, ASS1, AMOTL2, MIR22HG, WT1, SPATA20, RSRP1, ANKRD10, BIK, HMOX1, WDR44, SPEN, IGF2R,
TNIK, FOXF1, ADAM10, PTGS2, PRKAR1A, TCTA, ENPP2, UCP2, WASF1, NPY1R, PRKCZ, TUG1, MYO5C, ITGA3, NCOA1, BMI1, EXOSC4, ABCA5, BASP1, TAX1BP3, MYH3, SLC39A4, ARMCX3, ABCA1, SUN1,
WASL, DGKD, EXOC7, SCAND1, PPIC, HIP1R, TBC1D16, LAMA3, INPP4B, ATP13A1, GEM, CNPY3, DDIT3, TYMP, DYSF, APOD, INTS6, TMEM259, AGRN, EHBP1L1, WDR45, NAT1, IRF4, ZFC3H1, CDK5RAP3

Link: https://ncbi.nlm.nih.gov/gene/2005
